Organism: Homo sapiens
Source: Harmonizome dataset Tahoe Therapeutics Tahoe 100M Perturbation Atlas
Set type: drug perturbation
Association: gene-drug perturbation associations by differential expression of gene following drug perturbation
Measurement: gene expression by RNA-seq

Increased expression (100):
SERPINE1, VEGFA, FNDC3B, SERPINA3, SERPINA1, ELL2, RALGAPA2, EEF1A1, AKAP12, AFDN, BHLHE40, ERRFI1, BNIP3, ACSL4, DSPP, APOA2, ATP1A4, PRELID2, LRRTM4, MT2A, PRAG1, TIMP1, VPS54, MTUS1, SAMD4A,
TNS1, TMSB10, KIAA1217, LRMDA, C3, ERO1A, DOCK4, HIVEP2, PHYHIPL, PTTG1IP, DCBLD2, INSIG2, EIF3A, TMEM45B, FRMD5, WDFY2, CAMTA1, ITPR2, PTPRM, LDHA, MAP4K3, OPTN, UACA, SPTBN1, MYH9,
ROBO1, YWHAE, PEG3, ESYT2, ZNF292, KIZ, KIF1B, TBC1D8, FNIP1, KDM7A, MALT1, PLOD2, CDK19, SBF2, NEDD9, P4HA1, NDRG1, MKI67, SEC23A, FHIP1A, UBA6, CRLS1, RAPGEF1, ARFGEF3, SESTD1,
HELZ, MXI1, ZFP36L1, HLA-A, EGLN1, ENO1, NEDD4L, MAML2, TPD52, SREK1, HOOK2, PDE8A, VIM, PPP2R2A, VCAN, RPL37A, DYRK1A, PTK2, ARHGEF12, EIF4B, MATR3, YAP1, ISG15, NFATC2, RNF19A

Decreased expression (100):
- APOB (apolipoprotein B)
- IGF2 (insulin like growth factor 2)
- PLCB1 (phospholipase C beta 1)
- ITGA2 (integrin subunit alpha 2)
- GPC6 (glypican 6)
- GMDS (GDP-mannose 4,6-dehydratase)
- HSPA5 (heat shock protein family A (Hsp70) member 5)
- HSP90B1 (heat shock protein 90 beta family member 1)
- PDLIM5 (PDZ and LIM domain 5)
- SCD (stearoyl-CoA desaturase)
- RPS24 (ribosomal protein S24)
- GAPDH (glyceraldehyde-3-phosphate dehydrogenase)
- FOXP1 (forkhead box P1)
- INTS6 (integrator complex subunit 6)
- STAU1 (staufen double-stranded RNA binding protein 1)
- ZFAND3 (zinc finger AN1-type containing 3)
- IGFBP1 (insulin like growth factor binding protein 1)
- CANX (calnexin)
- HSP90AA1 (heat shock protein 90 alpha family class A member 1)
- FAM107B (family with sequence similarity 107 member B)
- NAP1L1 (nucleosome assembly protein 1 like 1)
- HSPD1 (heat shock protein family D (Hsp60) member 1)
- GPC3 (glypican 3)
- FN1 (fibronectin 1)
- EHBP1 (EH domain binding protein 1)
- CP (ceruloplasmin)
- NRIP1 (nuclear receptor interacting protein 1)
- TNFSF14 (TNF superfamily member 14)
- PTPRK (protein tyrosine phosphatase receptor type K)
- RERE (arginine-glutamic acid dipeptide repeats)
- ZBTB20 (zinc finger and BTB domain containing 20)
- PNRC1 (proline rich nuclear receptor coactivator 1)
- SMAD3 (SMAD family member 3)
- SELENOP (selenoprotein P)
- GNB1 (G protein subunit beta 1)
- ZEB1 (zinc finger E-box binding homeobox 1)
- RPS27A (ribosomal protein S27a)
- LOC112694756 (uncharaterized LOC112694756)
- ATF7IP2 (activating transcription factor 7 interacting protein 2)
- CTNNA1 (catenin alpha 1)
- SVIL (supervillin)
- PTCHD4 (patched domain containing 4)
- HSPH1 (heat shock protein family H (Hsp110) member 1)
- DNAH17 (dynein axonemal heavy chain 17)
- MKLN1 (muskelin 1)
- ARIH1 (ariadne RBR E3 ubiquitin protein ligase 1)
- GCLC (glutamate-cysteine ligase catalytic subunit)
- CSNK1A1 (casein kinase 1 alpha 1)
- UBC (ubiquitin C)
- DHRS3 (dehydrogenase/reductase 3)
- ANKRD17 (ankyrin repeat domain 17)
- ACSL3 (acyl-CoA synthetase long chain family member 3)
- GOLGB1 (golgin B1)
- MCU (mitochondrial calcium uniporter)
- EIF4G3 (eukaryotic translation initiation factor 4 gamma 3)
- ZSWIM6 (zinc finger SWIM-type containing 6)
- CLTC (clathrin heavy chain)
- RPS8 (ribosomal protein S8)
- USP34 (ubiquitin specific peptidase 34)
- MAPK8 (mitogen-activated protein kinase 8)
- HDLBP (high density lipoprotein binding protein)
- ACYP2 (acylphosphatase 2)
- GK (glycerol kinase)
- PCBP2 (poly(rC) binding protein 2)
- LPP (LIM domain containing preferred translocation partner in lipoma)
- LMO7 (LIM domain 7)
- ENPP1 (ectonucleotide pyrophosphatase/phosphodiesterase 1)
- BIRC6 (baculoviral IAP repeat containing 6)
- ASPH (aspartate beta-hydroxylase)
- ANKHD1 (ankyrin repeat and KH domain containing 1)
- DNAJC1 (DnaJ heat shock protein family (Hsp40) member C1)
- TRIP12 (thyroid hormone receptor interactor 12)
- ABTB3 (ankyrin repeat and BTB domain containing 3)
- FARP1 (FERM, ARH/RhoGEF and pleckstrin domain protein 1)
- LRBA (LPS responsive beige-like anchor protein)
- TPT1 (tumor protein, translationally-controlled 1)
- TAF1D (TATA-box binding protein associated factor, RNA polymerase I subunit D)
- UGDH (UDP-glucose 6-dehydrogenase)
- PDIA3 (protein disulfide isomerase family A member 3)
- RPS13 (ribosomal protein S13)
- RBM39 (RNA binding motif protein 39)
- CDK13 (cyclin dependent kinase 13)
- RPS2 (ribosomal protein S2)
- PABPC1 (poly(A) binding protein cytoplasmic 1)
- NABP1 (nucleic acid binding protein 1)
- TXNRD1 (thioredoxin reductase 1)
- GPHN (gephyrin)
- EXOC6B (exocyst complex component 6B)
- PHF14 (PHD finger protein 14)
- ROCK2 (Rho associated coiled-coil containing protein kinase 2)
- HNRNPA2B1 (heterogeneous nuclear ribonucleoprotein A2/B1)
- BCL2L1 (BCL2 like 1)
- CRIM1 (cysteine rich transmembrane BMP regulator 1)
- PTP4A1 (protein tyrosine phosphatase 4A1)
- FTL (ferritin light chain)
- NT5C2 (5'-nucleotidase, cytosolic II)
- ITGA1 (integrin subunit alpha 1)
- PTPRG (protein tyrosine phosphatase receptor type G)
- LRPPRC (leucine rich pentatricopeptide repeat containing)
- RPL5 (ribosomal protein L5)

Gene set: Daidzin_HepG2/C3A
Daidzin perturbation in HepG2/C3A cell line (Tahoe Therapeutics)
